Organism: Homo sapiens
Source: Harmonizome dataset CMAP Signatures of Differentially Expressed Genes for Small Molecules
Set type: small molecule perturbation
Association: gene-small molecule associations by differential expression of gene following small molecule perturbation
Measurement: gene expression by microarray

Increased expression (96):
- CAMK4 (calcium/calmodulin dependent protein kinase IV)
- ONECUT2 (one cut homeobox 2)
- RASGRF1 (Ras protein specific guanine nucleotide releasing factor 1)
- PSG1 (pregnancy specific beta-1-glycoprotein 1)
- RDH5 (retinol dehydrogenase 5)
- FRMPD1 (FERM and PDZ domain containing 1)
- SLC11A1 (solute carrier family 11 member 1)
- IL36RN (interleukin 36 receptor antagonist)
- PTGER3 (prostaglandin E receptor 3)
- CCDC198 (coiled-coil domain containing 198)
- MAP2K7 (mitogen-activated protein kinase kinase 7)
- GSTA1 (glutathione S-transferase alpha 1)
- TINAGL1 (tubulointerstitial nephritis antigen like 1)
- OR12D2 (olfactory receptor family 12 subfamily D member 2)
- PRB1 (proline rich protein BstNI subfamily 1)
- SLC4A4 (solute carrier family 4 member 4)
- HLA-DQB2 (major histocompatibility complex, class II, DQ beta 2)
- PRKAR2A (protein kinase cAMP-dependent type II regulatory subunit alpha)
- PDLIM7 (PDZ and LIM domain 7)
- STAT6 (signal transducer and activator of transcription 6)
- PAX1 (paired box 1)
- MYL11 (myosin light chain 11)
- IFNA14 (interferon alpha 14)
- KRT17 (keratin 17)
- LIG4 (DNA ligase 4)
- B3GNT3 (UDP-GlcNAc:betaGal beta-1,3-N-acetylglucosaminyltransferase 3)
- ME3 (malic enzyme 3)
- DKKL1 (dickkopf like acrosomal protein 1)
- CACNG4 (calcium voltage-gated channel auxiliary subunit gamma 4)
- PPP2R5A (protein phosphatase 2 regulatory subunit B'alpha)
- ATP2B3 (ATPase plasma membrane Ca2+ transporting 3)
- TSBP1 (testis expressed basic protein 1)
- ATP1A3 (ATPase Na+/K+ transporting subunit alpha 3)
- SORBS2 (sorbin and SH3 domain containing 2)
- EFEMP2 (EGF-like fibulin extracellular matrix protein 2)
- LRRN3 (leucine rich repeat neuronal 3)
- LEFTY2 (left-right determination factor 2)
- CLEC11A (C-type lectin domain containing 11A)
- ST3GAL2 (ST3 beta-galactoside alpha-2,3-sialyltransferase 2)
- VNN2 (vanin 2)
- VGF (VGF nerve growth factor inducible)
- SCN10A (sodium voltage-gated channel alpha subunit 10)
- LRRC2 (leucine rich repeat containing 2)
- SCAND2P (SCAN domain containing 2 pseudogene)
- IFNA17 (interferon alpha 17)
- ACRV1 (acrosomal vesicle protein 1)
- DSTYK (dual serine/threonine and tyrosine protein kinase)
- CD3D (CD3 delta subunit of T-cell receptor complex)
- MVB12B (multivesicular body subunit 12B)
- GRIP2 (glutamate receptor interacting protein 2)
- MEGF9 (multiple EGF like domains 9)
- HOXD3 (homeobox D3)
- CCL27 (C-C motif chemokine ligand 27)
- NUDT18 (nudix hydrolase 18)
- GABRR2 (gamma-aminobutyric acid type A receptor subunit rho2)
- LILRB3 (leukocyte immunoglobulin like receptor B3)
- TRD (T cell receptor delta locus)
- ADGRL4 (adhesion G protein-coupled receptor L4)
- RNASE2 (ribonuclease A family member 2)
- FBXW4P1 (F-box and WD repeat domain containing 4 pseudogene 1)
- ATXN3L (ataxin 3 like)
- FGF1 (fibroblast growth factor 1)
- RNF126P1 (ring finger protein 126 pseudogene 1)
- TTC12 (tetratricopeptide repeat domain 12)
- FRS2 (fibroblast growth factor receptor substrate 2)
- SLIT3 (slit guidance ligand 3)
- DLGAP1 (DLG associated protein 1)
- CEBPA (CCAAT enhancer binding protein alpha)
- CDON (cell adhesion associated, oncogene regulated)
- OPRL1 (opioid related nociceptin receptor 1)
- FNDC11 (fibronectin type III domain containing 11)
- CDK13 (cyclin dependent kinase 13)
- SUPT20H (SPT20 homolog, SAGA complex component)
- LTBP4 (latent transforming growth factor beta binding protein 4)
- CYP17A1 (cytochrome P450 family 17 subfamily A member 1)
- NPR1 (natriuretic peptide receptor 1)
- G3BP1 (G3BP stress granule assembly factor 1)
- PDE6B (phosphodiesterase 6B)
- TPM1 (tropomyosin 1)
- CENPO (centromere protein O)
- FYB1 (FYN binding protein 1)
- HROB (homologous recombination factor with OB-fold)
- KMO (kynurenine 3-monooxygenase)
- NLGN1 (neuroligin 1)
- CLCN6 (Cl-/H+ antiporter 6)
- PTGDS (prostaglandin D2 synthase)
- MASP2 (MBL associated serine protease 2)
- DCN (decorin)
- MUC8 (mucin 8)
- DGCR2 (DiGeorge syndrome critical region gene 2)
- NHERF2 (NHERF family PDZ scaffold protein 2)
- CD33 (CD33 molecule)
- KHDRBS2 (KH RNA binding domain containing, signal transduction associated 2)
- TRIM10 (tripartite motif containing 10)
- HNRNPD (heterogeneous nuclear ribonucleoprotein D)
- GNL3LP1 (G protein nucleolar 3 like pseudogene 1)

Decreased expression (100):
ACIN1 ADCY6 AFAP1 ALDH2 AP5Z1 ARHGAP12 ARMC6 ASPHD1 BAG4 BEX4 C1RL CARMIL1 CCDC68 CDC37L1 CLASP1 CLSPN CNIH3 CNNM1 COPS7B CPEB1 CPNE7 CTC1 CTSF CWF19L1 CYBRD1
DDX31 DRC4 EEF2KMT FADS2 FANCC FBXW7 FMO4 FOXC1 FUT1 GABBR1 GTF2A1 GTF2IRD1 H3C8 HOXA6 IFI30 IFI44L IFT54 IL17RA ITGB2 KCNS3 KLK5 KYAT1 LRP3 MAP3K20 MCC
MFSD6 MGAT4A NEAT1 NME3 NOD1 NOTCH1 NSMAF NT5M OLFML2A OSBP2 P2RY2 PAIP2B PER3 PID1 PITPNM1 PLEKHF1 PORCN PRSS53 PRSS8 PTGS2 PTK7 QTRT1 RAB25 RABL6 RAD51AP1
RHPN1-AS1 RIBC2 RTL10 SALL2 SARS2 SH2D4A SLITRK5 SMG9 SOAT1 SUZ12P1 THOC6 TMSB15A TNFRSF8 TOR4A TRMT2A TUBG2 USP18 USP19 USP6NL WDR19 YOD1 YPEL1 ZNF37BP ZNF623 ZNF747

Gene set: guaifenesin-4549
